Set: ROCK1_knockdown_156_GSE34769
Species: Homo sapiens
Database: Enrichr library Kinase Perturbations from GEO
Study: GSE34769
Set type: genes differentially expressed after knockdown, knockout, mutation or overexpression of the named gene
Resource: http://www.ncbi.nlm.nih.gov/geo/

Up-regulated or higher (300):
ABCF3 ABHD11 ACSBG1 AHSA1 AIP ALG9 ALOXE3 AMOTL1 ANAPC7 ANGEL2 ANGPTL4 ANXA5 AP3B1 AP3B2 AP4M1 AQP8 ARHGAP22 ARRDC2 ASF1B ASL ASNS ATF7IP ATG16L2 ATP6V0E2 ATP6V1H
ATXN7L3 B4GALT3 BBS9 BCL2L14 BHMT BIK BLMH BMAL1 BRCA2 BST2 BTBD19 BTBD6 C11orf68 C18orf32 CACNG1 CAMKK1 CCL5 CCNG2 CD82 CDCA8 CDH2 CDK2AP1 CDR2 CERKL CHCHD7
CHRNB1 CHST1 CIAPIN1 CIC CKB CLK3 CLSTN3 CLU CMPK2 CMTM4 COMMD10 CSRP1 CXCR4 DCPS DERA DGUOK DHX32 DHX34 DMAC2 DNAJC15 DNAJC30 DRG1 DUS4L DUSP7 E2F2
EARS2 EDA2R EFNB1 EGLN3 EGR1 EIF1B EIF2B1 ELF4 ELOF1 ENTR1 EPHA2 ERRFI1 ETHE1 ETS2 ETV4 EXOC1 FAH FOSL1 FRZB FZR1 GARS1 GBA1 GDE1 GDF15 GFM1
GMDS GMPS GPR22 GRAMD1B GRAP GSPT2 GSTM4 GSTO2 GTF2F2 HCLS1 HEBP1 HGSNAT HLX HMGA2 HNRNPA0 HS6ST2 HSD3B7 HSPA4L IFI27L1 IFI44 IFT81 IL24 ILF2 INSIG1 IPO4
IQCE IRF3 IRF7 IRF8 IRF9 ISG15 ITGA3 ITGA6 JDP2 KATNAL1 KBTBD12 KCNE3 KCTD21 KDM6A KIAA1614 KIF22 KMT5A LACTB2 LAT2 LDLR LEPROT LGALS3BP LGI2 LGMN LRWD1
LTA4H MAD2L2 MAFF MANBA MAP4K2 MAPK12 MAPKAP1 MBLAC1 MEN1 METTL13 MEX3D MFGE8 MFHAS1 MGST3 MIB1 MID1IP1 MLX MRPL38 MSMP NAGK NAP1L3 NARS1 NDN NDRG1 NEAT1
NEFL NKAIN1 NME7 NMNAT1 NMRAL1 NR2F6 NSL1 NUDT9 OMA1 OTUD1 PACSIN3 PANK4 PARP1 PARP8 PDCD2L PDPN PDS5B PENK PGF PITPNC1 PLAU PLIN2 PLTP PMF1 PNRC2
POLA2 POLD2 POLE2 POLRMT POP7 PPP2R1A PPP3CC PRDX4 PRELID2 PRKD2 PRSS22 PSMC3 PSME3IP1 PTP4A1 RAB20 RAB35 RABIF RAD54L RAPGEF4 RASSF1 RBPMS2 RELL1 RHOT2 RIGI RNF121
RNF125 RNF144A RPAIN S100A13 SAFB SAP30 SDF2L1 SERPIND1 SGCE SGF29 SH2B1 SHISA4 SIGIRR SLC1A4 SLC25A11 SLC39A4 SLC45A3 SMARCB1 SMC1A SMC2 SMTN SNRNP70 SNRPC SPINK2 SPOP
SPP1 SPRR1A SPSB2 SRM SSH1 STAB1 STK40 STXBP2 SUPV3L1 TACC2 TAF1A TAF6 TBC1D25 TBC1D9 TBL1X TGFB1 TIMP1 TMC6 TMED4 TMEM51 TOMM34 TPCN1 TPM3 TRIB3 TTC19
TTC7B TTL UBE2C UBE2M UBTD1 UFC1 UFSP1 UNC119B UNC45A UPP1 USP18 VEGFB VPS26A VPS45 VRK3 WAPL XBP1 ZBTB17 ZC4H2 ZDHHC23 ZDHHC24 ZFP3 ZGPAT ZNHIT1 ZW10

Down-regulated or lower (300):
ABCA1, ACTA1, ACTA2, ACVRL1, ADAMTSL4, ADGRF5, ADH7, ADK, AK1, AKAP13, ALDH1A1, ALDH2, AMOTL2, ANAPC1, ANXA8, AOC3, APOLD1, AQP3, ARHGEF18, ARL16, ARPP19, ATOH8, ATP5F1B, B3GLCT, BACE1,
BACE2, BASP1, BGN, BMPER, BOLA3, BSCL2, BST1, BTBD3, C16orf89, CACNB3, CAMK2N2, CAND1, CAPN5, CCDC80, CCN2, CD247, CDC42EP3, CDH26, CDK16, CDS2, CENPB, CERCAM, CHERP, CHN2, CLEC14A,
CNN2, COL4A1, COL6A3, COMT, COPS2, CRIM1, CRLF1, CSAD, CSF1, CTH, CTNNAL1, CUL7, CXCL1, CXCL12, CXCL2, DAP, DDAH2, DDHD2, DDR1, DDX49, DEFB1, DHRS4, DLC1, DUT, DZIP3,
ECHDC2, ECM1, EDN1, EFNB2, EHD3, ELAC2, ENTREP1, EPHB4, ERN1, ETL4, ETV6, FAM107A, FAM20C, FAM3A, FAM43A, FBLN2, FBP1, FHL1, FN1, FNDC4, FOS, FOSB, FSTL1, FSTL3, FZD6,
GADD45B, GAS6, GAS7, GASK1B, GCNT1, GLI3, GLIS1, GOLM1, GPCPD1, GPR39, GRIA3, GSDMD, H1-2, H2AC6, H2BC4, HACD4, HCFC1R1, HDAC7, HEG1, HGFAC, HIP1, HK2, HSPA12B, HSPB6, ICAM1,
ID1, ID2, ID3, IFT140, IGFBP4, IL6ST, INCA1, INHBA, IPO13, IQGAP3, IQSEC1, ITGB5, ITPR3, JAG1, KDELR3, KIN, KLK8, L1TD1, LAMB2, LCN2, LIPE, LRCH1, LRFN3, LRRC32, LRRC40,
LST1, MAGI3, MAN1A2, MAP3K7, MCAM, MCMBP, MEOX1, MGAT4C, MICAL1, MLST8, MRAS, MSLN, MSRB3, NAA16, NACC2, NDUFA13, NEDD4, NEDD9, NPR3, NUTF2, NXT2, OSMR, PALLD, PAPSS2, PDE4A,
PHKB, PHLDB2, PI16, PKP2, PLAT, PLXNB2, PMAIP1, PODXL, PRKCH, PRKCI, PRND, PRNP, PRRG2, PRRG3, PRSS23, PSPN, PTGDS, PTGIS, PTGS1, PTPN18, RAB13, RALGAPA2, RAPGEF1, RASL11A, RBMS2,
RCN1, REEP5, RGS10, RGS17, RHOB, RHOJ, RHOU, RNU11, RPL15, RPL23, RPS6KA1, S100A4, SCAMP5, SDC2, SDHA, SELE, SF3B3, SGSM2, SH3TC1, SIRPA, SKIC2, SKIL, SLC10A7, SLC12A8, SLC16A3,
SLC2A10, SLC3A2, SLC6A8, SMAD6, SMARCA5, SMARCAD1, SMC6, SMG5, SMPD4, SNHG12, SNHG3, SNHG9, SNN, SNX18, SNX25, SNX5, SORT1, SPAG4, SPRR3, SQOR, SRGAP3, SRSF3, SRSF6, SSH3, ST3GAL1,
ST3GAL2, ST8SIA6, SUB1, SULF2, SUOX, TAL1, TAP2, TAPBP, TARDBP, TCEAL9, TFIP11, THBS3, TIMP2, TIMP3, TMEM106B, TMEM141, TMEM209, TMEM38A, TMEM44, TMEM50A, TMEM50B, TMEM87A, TNNT2, TPP1, TPP2,
TPX2, TRERF1, TRIP12, TSC2, TSLIG3A, TSPAN32, TUFT1, TXNDC5, TXNIP, UBE3B, UBTF, UFSP2, UGDH, USP40, USP54, UTP18, UTP6, VMA21, VMAC, VWF, WDHD1, WDR13, WDR6, WWC2, ZDHHC1
